Set: RIPOR2
Species: Homo sapiens
Database: Harmonizome dataset CM4AI KOLF21J CRISPRi Gene Perturbation Atlas
Description: RHO family interacting cell polarization regulator 2 (NCBI Entrez Gene Database, 9750)
Set type: gene perturbation
Association: gene-gene perturbation associations by differential expression of gene A following perturbation of gene B
Measurement: gene expression by RNA-seq

Increased expression (253):
NR1I2, LTC4S, GPR75, SIX1, PLEKHG7, CD96, NYAP2, MYO7B, HTR6, WDR87, AKR7L, SERPINA10, P2RY2, SLC22A14, FPR1, KCNG2, EDAR, TUBA3D, TLE6, MAP1LC3C, PCDHA7, RAB44, OR4N2, LIPK, IZUMO4,
MICAL2, CD200R1L, BTK, PGAM4, PTGER2, TMEM72, RGPD1, SPRR2F, F2, TMEM82, PLK5, CRYGB, STOML1, PTK6, CHD5, ABCG5, NCKAP1L, CA1, ZEB2, TSGA13, PCDHB7, DGAT2L6, SH2D7, CCL5, TCL1A,
OLIG1, NOL3, SIGLEC6, MSC, CHRNB3, CXCL14, ZC3H11C, MYOCOS, GGTA1, PNMA8B, PHF24, EIF2S3B, SEPTIN14, HAO2, NHLH2, GPR33, HEY1, BCAN, CPHXL2, PMIS2, PIERCE2, EPCIP, FAM240C, MAP3K4-AS1, C1orf202,
RAMACL, CTXND1, GREP1, GLYATL1B, H2AC1, H1-8, PLPP4, DNAAF1, SLC2A7, APOBEC3H, IL1R2, OVOL1, EXOC3L1, TMEM179, NPFF, SLC12A1, MYOT, OR2L2, CFAP45, SLC45A2, SCIMP, OOSP1, PABPC1L2A, PLEK2, NEURL1,
SMPX, ADRB3, SRPK3, DOK7, ZNF446, PCP4L1, IMPG1, OSTN, IL16, BEST3, IL6, GORASP1, FADS6, TCEA3, ERICH5, ERICH6, RAD51AP2, CDHR4, LRRIQ3, KLF4, TBC1D10C, OAZ3, APOC4, NIM1K, HHAT,
NACA2, NUTM2E, PRM1, PRSS50, ZMYND15, MAGEB17, ZNF471, RORC, MORC1, APOH, PCDHGB4, PCDHGA7, EVPLL, ORM2, KCTD19, ART4, KCNA5, HPGDS, CLEC18A, FKBP1C, TEX29, ZNF835, MB, MYLK4, LOXHD1,
CFAP126, CCDC179, SIAH3, PCDHGB5, FBXL22, KLK5, ILDR1, HLA-DOB, SLC4A1, ARL13A, CRYBA1, CCDC170, POTEF, ZC2HC1B, ANGPTL7, CLCNKB, THEM6, R3HDML, ANKRD30B, SGK2, ASCL3, RGPD5, ZNF396, IL17C, SAP25,
SHBG, SLC38A11, TMEM45B, CLCA2, LOC105378220, RP1, SPON2, SMCO2, NPIPA6, RPL41, IBTK, FGD3, HM13, LCLAT1, KRT7, COMMD2, ZFP92, PRKAR2A, SRP68, KCNK13, NPAS1, BLCAP, SET, HAVCR2, RASA4,
SLC17A6, EML2, C6orf163, UBE2D2, AP3D1, DNAAF4, PILRB, NAPRT, PRKD1, SNX29, KCNH5, TNXB, ZNF691, H2AC12, LZTS1, ODC1, HSP90AB1, PHF21B, METTL4, WDR26, OXA1L, BAP1, EFNA2, SMS, TOMM7,
SETMAR, TUBG1, AGBL2, COQ9, CEP112, GALNS, ATP8B3, CDH12, APPBP2, PYGO1, CDC42EP5, EVI2B, APOBEC3B, MFNG, SCUBE2, NUP93, PSMB5, RAB1B, KDM6A, AGAP4, WDR90, WDR83, SSH2, ZNF385A, SAAL1,
PEX3, CDHR2, L1CAM

Decreased expression (117):
DDIT3, PTPRO, ZNF517, FUCA1, PDLIM4, AQP3, LRCH3, HAS2, TJP1, LEFTY1, IFIT5, DHFR2, GRAMD1C, MAIP1, NPIPB6, IQCN, SGPP2, B3GNT3, SPN, NR4A2, NLRP7, GALNT9, SGMS2, LAG3, METTL24,
GRAMD2A, FBLN7, IAPP, PEX12, POLR2J2, PPP1R42, MLANA, CLTRN, POMC, C20orf203, PSPN, NOD2, ACP3, C17orf100, KCNH6, NGFR, KCNK2, AOC2, LRRC19, C3orf49, SCARF1, PCDH12, CDK20, KLF9, DISP2,
CCDC78, SDS, JSRP1, SLC11A1, DNAJC28, AHNAK, SLC5A12, ABL1, CENPW, ADAM15, OSBPL7, TOX2, ZNF853, MYO1H, ANKRD42, CCDC191, ARV1, CARD8, NDUFB4, KLHDC2, EEF1D, IFITM1, ENPEP, STIMATE, CDC42BPB,
FLT4, GLIPR1, ASIC1, YTHDF2, RHBDF1, ZNF224, SYT13, TBC1D10A, SHANK3, DDI2, BRK1, CEBPZOS, CHFR, STK4, MSANTD2, SHMT2, HNF4G, ACSS3, CDX4, RSL24D1, DNAJC19, UBE2I, ALDH1L2, SLC17A9, SIRT4,
CRYZL2P-SEC16B, NAA10, MSI2, DOK6, WDR75, NDUFB3, KLHL4, SLIT3, VAPB, RABEP2, LONRF1, AKR1E2, SDC2, IL17RA, NUP153, FUCA2, ATPSCKMT
